CPC015 PHH 24H-amperozide-10.0
Homo sapiens, Enrichr library LINCS L1000 Chem Pert

Set type: genes differentially expressed after treatment with a drug or compound
Resource: https://clue.io/

Up-regulated or higher (94):
- NAV2 (neuron navigator 2)
- GNL3L (G protein nucleolar 3 like)
- TAF6 (TATA-box binding protein associated factor 6)
- APMAP (adipocyte plasma membrane associated protein)
- CREG1 (cellular repressor of E1A stimulated genes 1)
- DSC3 (desmocollin 3)
- PRDM5 (PR/SET domain 5)
- HBB (hemoglobin subunit beta)
- LMO4 (LIM domain only 4)
- ATP13A1 (ATPase 13A1)
- TSKU (tsukushi, small leucine rich proteoglycan)
- DNTTIP2 (deoxynucleotidyltransferase terminal interacting protein 2)
- GALR2 (galanin receptor 2)
- PLSCR2 (phospholipid scramblase 2)
- IL27RA (interleukin 27 receptor subunit alpha)
- CCP110 (centriolar coiled-coil protein 110)
- EIF4B (eukaryotic translation initiation factor 4B)
- NOSIP (nitric oxide synthase interacting protein)
- MIA2 (MIA SH3 domain ER export factor 2)
- GNAI3 (G protein subunit alpha i3)
- ADH5 (alcohol dehydrogenase 5 (class III), chi polypeptide)
- RBCK1 (RANBP2-type and C3HC4-type zinc finger containing 1)
- HEBP1 (heme binding protein 1)
- RREB1 (ras responsive element binding protein 1)
- OLFML2B (olfactomedin like 2B)
- KAT8 (lysine acetyltransferase 8)
- HSP90B1 (heat shock protein 90 beta family member 1)
- ALG8 (ALG8 alpha-1,3-glucosyltransferase)
- KIAA0509
- OPRM1 (opioid receptor mu 1)
- TMT1A (thiol methyltransferase 1A)
- SLC29A1 (solute carrier family 29 member 1 (Augustine blood group))
- P2RY14 (purinergic receptor P2Y14)
- NPAS2 (neuronal PAS domain protein 2)
- DNAI2 (dynein axonemal intermediate chain 2)
- NSMAF (neutral sphingomyelinase activation associated factor)
- ENSA (endosulfine alpha)
- TEAD3 (TEA domain transcription factor 3)
- NPR2 (natriuretic peptide receptor 2)
- NPRL2 (NPR2 like, GATOR1 complex subunit)
- BAG3 (BAG cochaperone 3)
- IFT122 (intraflagellar transport 122)
- ZNHIT6 (zinc finger HIT-type containing 6)
- ITGA6 (integrin subunit alpha 6)
- BATF (basic leucine zipper ATF-like transcription factor)
- LPAR2 (lysophosphatidic acid receptor 2)
- ZNF783 (zinc finger protein 783)
- PLEKHH3 (pleckstrin homology, MyTH4 and FERM domain containing H3)
- LAMB4 (laminin subunit beta 4)
- ARPC2 (actin related protein 2/3 complex subunit 2)
- ZNF79 (zinc finger protein 79)
- LSM14A (LSM14A mRNA processing body assembly factor)
- RPAP1 (RNA polymerase II associated protein 1)
- HLA-DRA (major histocompatibility complex, class II, DR alpha)
- CDC14B (cell division cycle 14B)
- AFF1 (ALF transcription elongation factor 1)
- PROM1 (prominin 1)
- AAK1 (AP2 associated kinase 1)
- ZSCAN12 (zinc finger and SCAN domain containing 12)
- L1CAM (L1 cell adhesion molecule)
- ATP5F1D (ATP synthase F1 subunit delta)
- CDC14A (cell division cycle 14A)
- BMP3 (bone morphogenetic protein 3)
- GMDS (GDP-mannose 4,6-dehydratase)
- TAF1D (TATA-box binding protein associated factor, RNA polymerase I subunit D)
- CASKIN2 (CASK interacting protein 2)
- AMDHD2 (amidohydrolase domain containing 2)
- GATA1 (GATA binding protein 1)
- ITGA5 (integrin subunit alpha 5)
- CEP68 (centrosomal protein 68)
- ZPBP (zona pellucida binding protein)
- ZNHIT3 (zinc finger HIT-type containing 3)
- NOC2L (NOC2 like nucleolar associated transcriptional repressor)
- TMEM132A (transmembrane protein 132A)
- IDH3A (isocitrate dehydrogenase (NAD(+)) 3 catalytic subunit alpha)
- CALU (calumenin)
- ZYX (zyxin)
- BTF3 (basic transcription factor 3)
- NRF1 (nuclear respiratory factor 1)
- PHACTR1 (phosphatase and actin regulator 1)
- DCAF11 (DDB1 and CUL4 associated factor 11)
- GINS2 (GINS complex subunit 2)
- P2RY2 (purinergic receptor P2Y2)
- BEX4 (brain expressed X-linked 4)
- ZNF839 (zinc finger protein 839)
- ZNHIT2 (zinc finger HIT-type containing 2)
- EIF2B4 (eukaryotic translation initiation factor 2B subunit delta)
- ATG9A (autophagy related 9A)
- ADAMTS8 (ADAM metallopeptidase with thrombospondin type 1 motif 8)
- FAM53C (family with sequence similarity 53 member C)
- ALOX5AP (arachidonate 5-lipoxygenase activating protein)
- DARS1 (aspartyl-tRNA synthetase 1)
- CACNA1I (calcium voltage-gated channel subunit alpha1 I)
- SLC26A1 (solute carrier family 26 member 1)

Down-regulated or lower (72):
- TOX4 (TOX high mobility group box family member 4)
- CNDP2 (carnosine dipeptidase 2)
- ADD3 (adducin 3)
- FXYD5 (FXYD domain containing ion transport regulator 5)
- ARTN (artemin)
- LINC00588 (long independently transcribed non-coding RNA 588)
- ADAMTS9 (ADAM metallopeptidase with thrombospondin type 1 motif 9)
- PRR15L (proline rich 15 like)
- CD209 (CD209 molecule)
- B3GNT3 (UDP-GlcNAc:betaGal beta-1,3-N-acetylglucosaminyltransferase 3)
- CNGB1 (cyclic nucleotide gated channel subunit beta 1)
- HIF1A (hypoxia inducible factor 1 subunit alpha)
- CYB5B (cytochrome b5 type B)
- ADCYAP1 (adenylate cyclase activating polypeptide 1)
- ICE1 (interactor of little elongation complex ELL subunit 1)
- ATN1 (atrophin 1)
- LGMN (legumain)
- DPM2 (dolichyl-phosphate mannosyltransferase subunit 2, regulatory)
- DNAH3 (dynein axonemal heavy chain 3)
- CEP135 (centrosomal protein 135)
- CD8B (CD8 subunit beta)
- CRB1 (crumbs cell polarity complex component 1)
- ABHD4 (abhydrolase domain containing 4, N-acyl phospholipase B)
- MAPKBP1 (mitogen-activated protein kinase binding protein 1)
- ATP5PD (ATP synthase peripheral stalk subunit d)
- ATXN7L1 (ataxin 7 like 1)
- EMX1 (empty spiracles homeobox 1)
- PSMA7 (proteasome 20S subunit alpha 7)
- NCK1 (NCK adaptor protein 1)
- ATXN10 (ataxin 10)
- WASF3 (WASP family member 3)
- CYP2A7 (cytochrome P450 family 2 subfamily A member 7)
- CACNB2 (calcium voltage-gated channel auxiliary subunit beta 2)
- GCAT (glycine C-acetyltransferase)
- EFNB2 (ephrin B2)
- RAI14 (retinoic acid induced 14)
- BLNK (B cell linker)
- STAT5B (signal transducer and activator of transcription 5B)
- BMAL1 (basic helix-loop-helix ARNT like 1)
- ADCY2 (adenylate cyclase 2)
- BBS7 (Bardet-Biedl syndrome 7)
- GNG5 (G protein subunit gamma 5)
- NRIP1 (nuclear receptor interacting protein 1)
- ERG (ETS transcription factor ERG)
- GBE1 (1,4-alpha-glucan branching enzyme 1)
- SINHCAF (SIN3-HDAC complex associated factor)
- BCKDHB (branched chain keto acid dehydrogenase E1 subunit beta)
- MAPRE3 (microtubule associated protein RP/EB family member 3)
- CETN3 (centrin 3)
- EML3 (EMAP like 3)
- CDK10 (cyclin dependent kinase 10)
- CDC16 (cell division cycle 16)
- FAM184A (family with sequence similarity 184 member A)
- ASCL1 (achaete-scute family bHLH transcription factor 1)
- C6orf62 (chromosome 6 open reading frame 62)
- DEXI (Dexi homolog)
- HESX1 (HESX homeobox 1)
- BZW2 (basic leucine zipper and W2 domains 2)
- ASS1 (argininosuccinate synthase 1)
- ALDH3B1 (aldehyde dehydrogenase 3 family member B1)
- AGAP2 (ArfGAP with GTPase domain, ankyrin repeat and PH domain 2)
- CFH (complement factor H)
- DDX27 (DEAD-box helicase 27)
- CTTN (cortactin)
- BLOC1S1 (biogenesis of lysosomal organelles complex 1 subunit 1)
- ANXA7 (annexin A7)
- CD164 (CD164 molecule)
- CAPRIN2 (caprin family member 2)
- DUSP3 (dual specificity phosphatase 3)
- CDC45 (cell division cycle 45)
- OAS2 (2'-5'-oligoadenylate synthetase 2)
- CIRSR (corepressor of RBPJ and splicing regulator)
